Organism: Homo sapiens
Source: Enrichr library LINCS L1000 Chem Pert
Set type: genes differentially expressed after treatment with a drug or compound
Resource: https://clue.io/

Up-regulated or higher (31):
APBA1, APOA1, APOBR, ASB4, ASGR2, B2M, B4GALT1, BAHD1, BMP8B, C2, CEP68, CLPTM1, CLTB, CYP4F11, DENND3, FAM222B, FKBP14, FOXO3, FSTL3, GJA4, GNAT1, GPATCH8, HADHB, IDH2, LPAR2,
MCM3, OXA1L, RAI14, TCTA, TFDP1, TSEN2

Down-regulated or lower (89):
ABHD2, AGRN, AKR1C3, ALDOA, APOE, ARHGAP35, ARID1A, ARSD, ATRX, BCKDHB, BDH2, BNC2, CACNA1G, CARTPT, CASP1, CCL18, CCND2, CDC14B, CEBPD, CGA, CHD1L, CLEC1B, CRELD2, CRIM1, CXCL2,
CYP2E1, DKFZP434A062, DTNB, EIF4B, ERG, FOXM1, GAR1, GJB3, GNL3L, GOLGA1, H2BC4, HMBS, HMOX1, INO80B, INPP5K, IPPK, ITGA2, ITGB5, ITM2B, ITSN1, KAT2B, KATNA1, KCNK5, KIF22, KLHL27,
KRT31, LAX1, LCK, LILRB3, LPCAT4, MAP7D1, MCTP1, MDN1, MPP3, MVB12B, MYCBP2, NPRL3, NQO2, NR0B2, NR4A3, NRIP1, OR2J3, OSBPL7, PLA2G2E, PLSCR2, PPP1R14B, PRPF18, PRUNE1, PTK2B, PTPRA,
PTPRC, RIMS2, RPAP1, SASH3, SEC63, SGCB, SLC27A3, SLC29A1, SPINK2, SRC, TAF1A, TG, ZKSCAN5, ZNF365

Gene list: CPC018 NPC 24H-forskolin-10.0
